Organism: Homo sapiens
Source: Harmonizome dataset Carcinogenome Chemical Perturbation Carcinogenicity Signatures
Set type: small molecule perturbation
Association: gene-small molecule perturbation associations by differential expression of gene following small molecule perturbation
Measurement: gene expression by L1000 assay

Increased expression (27):
- MAP7 (microtubule associated protein 7)
- SNAP25 (synaptosome associated protein 25)
- CSK (C-terminal Src kinase)
- INPP4B (inositol polyphosphate-4-phosphatase type II B)
- LCN2 (lipocalin 2)
- HLA-DMA (major histocompatibility complex, class II, DM alpha)
- MLLT11 (MLLT11 transcription factor 7 cofactor)
- CCL2 (C-C motif chemokine ligand 2)
- HERC6 (HECT and RLD domain containing E3 ubiquitin protein ligase family member 6)
- SLC75A1 (solute carrier family 75 member 1)
- E2F2 (E2F transcription factor 2)
- INSIG1 (insulin induced gene 1)
- ST3GAL5 (ST3 beta-galactoside alpha-2,3-sialyltransferase 5)
- TRAM2 (translocation associated membrane protein 2)
- P4HTM (prolyl 4-hydroxylase, transmembrane)
- EDN1 (endothelin 1)
- MEST (mesoderm specific transcript)
- CGRRF1 (cell growth regulator with ring finger domain 1)
- CYCS (cytochrome c, somatic)
- FPGS (folylpolyglutamate synthase)
- SRC (SRC proto-oncogene, non-receptor tyrosine kinase)
- ST6GALNAC2 (ST6 N-acetylgalactosaminide alpha-2,6-sialyltransferase 2)
- OXCT1 (3-oxoacid CoA-transferase 1)
- ANKRD10 (ankyrin repeat domain 10)
- BIRC2 (baculoviral IAP repeat containing 2)
- TIAM1 (TIAM Rac1 associated GEF 1)
- SLC25A46 (solute carrier family 25 member 46)

Decreased expression (19):
- CCNB2 (cyclin B2)
- CD320 (CD320 molecule)
- SLC5A6 (solute carrier family 5 member 6)
- SNX11 (sorting nexin 11)
- DNAJA3 (DnaJ heat shock protein family (Hsp40) member A3)
- TSEN2 (tRNA splicing endonuclease subunit 2)
- CCDC86 (coiled-coil domain containing 86)
- PLEKHJ1 (pleckstrin homology domain containing J1)
- HERPUD1 (homocysteine inducible ER protein with ubiquitin like domain 1)
- FBXL12 (F-box and leucine rich repeat protein 12)
- EDEM1 (ER degradation enhancing alpha-mannosidase like protein 1)
- CASP7 (caspase 7)
- STX4 (syntaxin 4)
- GNAS (GNAS complex locus)
- TLR4 (toll like receptor 4)
- ARID5B (AT-rich interaction domain 5B)
- WDCP (WD repeat and coiled coil containing)
- LDHD (lactate dehydrogenase D)
- TRAP1 (TNF receptor associated protein 1)

Gene list: CRCGN010_HEPG2_24H:I19
ciprofibrate 21.38 um perturbation at 24 h in HEPG2 (Carcinogenome)
